Gene list: cefotetan-4116
Species: Homo sapiens
Database: Harmonizome dataset CMAP Signatures of Differentially Expressed Genes for Small Molecules
Set type: small molecule perturbation
Association: gene-small molecule associations by differential expression of gene following small molecule perturbation
Measurement: gene expression by microarray

Increased expression (99):
ACOX2, ACTN2, ADM, AHNAK2, AKR1C4, ALOX5, ARHGAP25, BTNL3, C4BPA, CA1, CACNB1, CALB1, CASP4, CCDC33, CDON, CEACAM5, CFAP68, CLDN11, CLEC1A, COL13A1, CPN2, CPSF1, CRHR2, CRISP1, CRYAB,
CSF2RB, CST8, CTSS, DTX2, ELL2, FAM13A, FAM66D, FLI1, FLJ11292, FLT3LG, GABRA2, GGT1, GJA4, GNRH2, GPT, GYPB, HCN4, HIPK3, HLA-DQA1, HOXB5, HP, IKZF1, IL2, KCNN1, KIR2DL5A,
KIR2DS1, LEFTY2, LLPH, LPAR1, LST1, MARK4, MR1, MTMR7, MYF6, MYL10, MYO15B, NDN, NEUROD2, NHERF2, NR6A1, OPCML, OR52A1, PAPPA, PCK1, PCSK6, PLEKHA2, PLEKHG3, PMEL, PODNL1, PRX,
PTGDR2, PTGER3, QTGAL, RAC2, RAP1GAP, RECQL5, RFPL2, RHO, ROR1, RRN3P1, RUNX1, SLC11A1, SLC24A1, SPON1, SSPN, TCP10L, TENM1, TMEM212, TMPRSS15, TP53I11, TP63, TRPC5, WHRN, ZBTB33

Decreased expression (99):
- ZNF816 (zinc finger protein 816)
- ABL2 (ABL proto-oncogene 2, non-receptor tyrosine kinase)
- KRT17 (keratin 17)
- USP27X (ubiquitin specific peptidase 27 X-linked)
- EGFL7 (EGF like domain multiple 7)
- ZNF696 (zinc finger protein 696)
- DFFB (DNA fragmentation factor subunit beta)
- ITIH2 (inter-alpha-trypsin inhibitor heavy chain 2)
- ITPRID2 (ITPR interacting domain containing 2)
- KMT5A (lysine methyltransferase 5A)
- H2AC15 (H2A clustered histone 15)
- S100A2 (S100 calcium binding protein A2)
- CES3 (carboxylesterase 3)
- GPX2 (glutathione peroxidase 2)
- RUNDC3B (RUN domain containing 3B)
- NPY4R (neuropeptide Y receptor Y4)
- ELOA2 (elongin A2)
- LRP5L (LDL receptor related protein 5 like (pseudogene))
- TUBA3D (tubulin alpha 3d)
- SULT1B1 (sulfotransferase family 1B member 1)
- SLC2A11 (solute carrier family 2 member 11)
- POM121L2 (POM121 transmembrane nucleoporin like 2)
- PLPPR1 (phospholipid phosphatase related 1)
- C8ORF60
- JHY (junctional cadherin complex regulator)
- SMPD2 (sphingomyelin phosphodiesterase 2)
- CCS (copper chaperone for superoxide dismutase)
- TUT1 (terminal uridylyl transferase 1, U6 snRNA-specific)
- RCN1 (reticulocalbin 1)
- NPIPB3 (nuclear pore complex interacting protein family member B3)
- FBXW7 (F-box and WD repeat domain containing 7)
- ARHGDIG (Rho GDP dissociation inhibitor gamma)
- CHST10 (carbohydrate sulfotransferase 10)
- HOXC8 (homeobox C8)
- NRSN2 (neurensin 2)
- MC1R (melanocortin 1 receptor)
- PPP4R3B (protein phosphatase 4 regulatory subunit 3B)
- IFIT1 (interferon induced protein with tetratricopeptide repeats 1)
- CFHR4 (complement factor H related 4)
- MITF (melanocyte inducing transcription factor)
- USB1 (U6 snRNA biogenesis phosphodiesterase 1)
- SNTA1 (syntrophin alpha 1)
- TUBA3C (tubulin alpha 3c)
- TMA16 (translation machinery associated 16 homolog)
- OTUB2 (OTU deubiquitinase, ubiquitin aldehyde binding 2)
- MDM4 (MDM4 regulator of p53)
- SOCS6 (suppressor of cytokine signaling 6)
- CCP110 (centriolar coiled-coil protein 110)
- KDM5C (lysine demethylase 5C)
- CRYBB2P1 (crystallin beta B2 pseudogene 1)
- IFI6 (interferon alpha inducible protein 6)
- PIGN (phosphatidylinositol glycan anchor biosynthesis class N)
- CHMP6 (charged multivesicular body protein 6)
- DENND5B (DENN domain containing 5B)
- H4C1 (H4 clustered histone 1)
- MATK (megakaryocyte-associated tyrosine kinase)
- DYSF (dysferlin)
- CD3D (CD3 delta subunit of T-cell receptor complex)
- NFKBIL1 (NFKB inhibitor like 1)
- CLDN4 (claudin 4)
- RBL1 (RB transcriptional corepressor like 1)
- ABHD17B (abhydrolase domain containing 17B, depalmitoylase)
- PLD2 (phospholipase D2)
- SERPINI1 (serpin family I member 1)
- MT1H (metallothionein 1H)
- NOD1 (nucleotide binding oligomerization domain containing 1)
- BCL11B (BCL11 transcription factor B)
- LINC03124 (long independently transcribed non-coding RNA 3124)
- SERPINE2 (serpin family E member 2)
- GTF2A1 (general transcription factor IIA subunit 1)
- CHST8 (carbohydrate sulfotransferase 8)
- KLHL21 (kelch like family member 21)
- RAB3D (RAB3D, member RAS oncogene family)
- CLN6 (CLN6 transmembrane ER protein)
- HTR1E (5-hydroxytryptamine receptor 1E)
- CD83 (CD83 molecule)
- RHBDD3 (rhomboid domain containing 3)
- CLCF1 (cardiotrophin like cytokine factor 1)
- DBNDD1 (dysbindin domain containing 1)
- TBX19 (T-box transcription factor 19)
- MAPK12 (mitogen-activated protein kinase 12)
- CARF (calcium responsive transcription factor)
- MYL12A (myosin light chain 12A)
- PDLIM2 (PDZ and LIM domain 2)
- LAX1 (lymphocyte transmembrane adaptor 1)
- PIM1 (Pim-1 proto-oncogene, serine/threonine kinase)
- LIN7A (lin-7 cell polarity scaffold A)
- PILRB (paired immunoglobin like type 2 receptor beta)
- SNRPC (small nuclear ribonucleoprotein polypeptide C)
- TICAM1 (TIR domain containing adaptor molecule 1)
- CGREF1 (cell growth regulator with EF-hand domain 1)
- ZNF813 (zinc finger protein 813)
- NLRX1 (NLR family member X1)
- FAM110B (family with sequence similarity 110 member B)
- TLR5 (toll like receptor 5)
- WDR18 (WD repeat domain 18)
- DYRK3 (dual specificity tyrosine phosphorylation regulated kinase 3)
- LZTS3 (leucine zipper tumor suppressor family member 3)
- DSCAM (DS cell adhesion molecule)
